# Colforsin-Daproate

Organism: Homo sapiens
Source: Enrichr library LINCS L1000 Chem Pert Consensus Sigs
Set type: genes differentially expressed after treatment with a drug or compound
Resource: https://maayanlab.cloud/sigcom-lincs/#/Download

Up-regulated or higher (250):
NUDT9, LUM, CFI, WFDC2, PRDX2, IL10RA, AKR1C3, CCL4, LGR4, SHC1, SELENBP1, C1QA, NQO1, IPO7, SELENOP, ACP5, MFSD1, IDO1, IGFBP5, CYTIP, SGK1, FGF13, SAT1, LAMB1, LMBRD1,
DEFA5, MMP12, IL1R1, CASP10, GOLT1B, CD209, RARRES1, C1S, HERPUD1, MOXD1, IFNGR1, PPP3CA, NDRG1, EIF5A, LXN, L1CAM, TFAP2C, FAXDC2, SNTB2, HLTF, SVEP1, CSGALNACT1, GNG12, MPDZ, CEMIP,
ST3GAL5, UGT2B17, CNOT4, CLDN7, GSTA1, LSM8, SCG5, FOLR2, ABCB1, GCLM, SNAI2, CXCL1, FAM13A, ALOX5, FCGBP, MME, TMEM14A, CADPS2, LYN, CYP1B1, ADH1C, CDKN1C, UGDH, PC, REG1A,
CHN1, ZNF721, CHL1, ADH5, CD55, BAZ2B, MOCOS, CD40, HBP1, TBL1XR1, SLC39A8, FGL2, PXMP2, ALDH1L1, PSAP, DHRS9, TSC22D1, GZMA, GNG11, CP, AQP3, CXCL9, TIMM9, WDFY3, MET,
CAMK2N1, SLC25A37, ZNF160, SERPINB4, PNN, AIM2, ROBO1, GLUL, CXCL6, CYBA, AKR1C1, CYP3A4, TNFSF13, NRCAM, UCP2, QPRT, KCNJ15, SOD2, CHN2, PCSK1, TFPI2, GPR137B, TMT1A, ATP2A3, TBX3,
ATP2B1, ABCC5, GPNMB, ARMCX3, CD79A, CCNI, PDZRN3, LMO3, UGT2B15, ITIH1, BLVRB, EPS8, CFH, CARMIL1, CHST15, KLRK1, PLIN2, ABHD3, TFPI, CD163, FGA, TNC, UGT2B28, FGG, TSPAN13,
TGFBI, DEFA6, POU2AF1, ALDH3A1, NPY1R, TPBG, CD8A, IFRD2, OGT, SPON2, HSPA8, NF1, GSDMB, AKR1B10, ASPH, NFATC4, MAMLD1, TMEM176A, CD14, KHDRBS3, HEY1, MAOA, ARPP19, PDE1A, C4BPA,
C3, FCGR2A, KYNU, SHMT1, SLC43A3, CDC25B, TPD52L1, MAGEA3, DNAJC12, AKR1C2, DMXL2, FGB, C1R, PDE10A, GREM1, ADM, CD81, PFKFB3, SDC1, PSD3, POLG2, CPE, TKT, FNDC3A, ACKR3,
GCNT3, FZD10, CPS1, MAFB, NPL, CYP2C9, PRF1, MAP3K5, TCIM, SST, EPHX1, MUC5AC, ITM2C, PRKACB, COBLL1, S100P, RHOBTB3, TMEM176B, JCHAIN, OSBPL10, PITX1, PFKM, SERPINB3, HSPA6, PRKAR2B,
RARRES2, SASH1, WNT5A, CD27, C1QB, BTG1, FGL1, CXCL12, RELN, FKBP11, MMD, HOXD1, MUC2, CA2, SKAP2, DLD, MARCKS, LPCAT1, REG3A, CTSC, EPHA3, S100A9, TXNRD1, CXCL14, LPAR6

Down-regulated or lower (248):
ABLIM1, ACLY, ACTA1, ACTA2, ACTN1, ADGRL2, ADO, AFP, AGR2, ANO1, ANXA3, APBB2, APOA2, AQP4, AREG, ARHGAP22, ARHGAP29, ASPN, AZU1, BBOX1, BCAT1, BCL2A1, BDNF, BEX1, BICD2,
BIK, BIRC3, BSPRY, BST1, CAVIN1, CCDC88A, CCDC92, CCN2, CCNB1IP1, CD69, CD9, CDH1, CEACAM8, CEBPG, CELF2, CIAO3, CILP, CKB, CKM, CLIC5, COL10A1, COL5A2, CRYBG1, CSF2RB, CST6,
CTSV, CWH43, CYCS, CYP4B1, DACH1, DDAH1, DDX3Y, DHRS2, DLK1, DRC9, DSC1, DSG1, E2F2, EFHC2, EFNB2, EIF1AY, EMP1, ENC1, EPB41L4B, ERAP2, ERBB4, EREG, ESM1, F2R, F2RL1,
FABP7, FAM107A, FAM171A1, FAR2, FCER1A, FGFR3, FHL1, FILIP1L, FLG, FNBP1, FSTL1, GABRP, GAPDH, GAS1, GATA6, GJA1, GNPAT, GOLM1, GPX7, GSTP1, HACD1, HAL, HDAC9, HERC6, HMGCS1,
HOPX, HOXB6, HSD17B12, HTRA1, IARS2, IDE, IDS, IFI27, IFI44, IFI44L, IFI6, IFIH1, IFIT1, IFIT5, IGF2BP3, IKZF1, IL32, INPP4B, ISG15, JAG1, KLF10, KLK10, KLK11, KLK5, KLK6,
KLK7, KLK8, KRT1, KRT14, KRT18, KRT2, KRT23, LAMP3, LCE2B, LDB3, LGALS1, LGALS2, LGR5, LMO4, LRRC17, LRRC59, LTF, MAOB, MFAP3L, MICAL2, MMP7, MMRN1, MS4A3, MX1, MXRA7,
MYB, MYBPC1, NEBL, NEFH, NFATC3, NFE2L3, NOD2, NOTCH1, NPIPA1, NPR3, NR2F1, NR3C1, NRIP3, NT5E, OAS1, OAS2, OAS3, PDGFC, PEG3, PFDN2, PGC, PLBD1, PNKP, PNMA8A, PODXL,
POLE3, POSTN, PPM1H, PROM1, PRPF4, PRR16, PRSS12, PRSS3, PTX3, PVALB, RAB11FIP1, RAB25, RBM34, RELB, RFTN1, SCEL, SCGB1D2, SCGB2A1, SCGB2A2, SELL, SERPINB7, SESN1, SFRP4, SH3YL1, SLC17A6,
SLC2A3, SMURF2, SMYD3, SOX9, SPA17, SPARC, SPIN1, SPINK2, SPINT2, SQLE, SRC, SSBP2, STC2, STK38L, SYNJ2, TACC1, TAGLN, TARBP1, TBC1D1, TDRD7, TGFB1I1, TIGAR, TIPRL, TJP2, TKTL1,
TMC5, TMPRSS3, TNFRSF12A, TNNC1, TPM2, TPPP3, TPSAB1, TPSB2, TUBA1A, TUBB4B, TUBB6, TUFT1, TYRP1, USP7, VAV3, VTCN1, WIF1, WT1, XAF1, ZFP36L2, ZNF185, ZNF22, ZNF423
